Organism: Homo sapiens
Source: Enrichr library LINCS L1000 Chem Pert Consensus Sigs
Set type: genes differentially expressed after treatment with a drug or compound
Resource: https://maayanlab.cloud/sigcom-lincs/#/Download

Up-regulated or higher (245):
ABCA8 ACSL1 ACTG2 ADA2 ADGRL2 ADH1B ADIPOQ AKAP12 AKR1C3 ALDH3B2 AOC3 APOD ARG1 ARHGDIB ARMCX2 ARMCX3 ASRGL1 AURKB AXL AZGP1 BAD BHLHE41 BID BMI1 BST2
C7 CAMP CASP10 CCL4 CCL8 CCN2 CD1D CD48 CD53 CD93 CDC42 CDC42SE1 CDKN1C CEACAM8 CEP70 CES1 CES3 CHEK2 CHRDL1 CHST15 CKS1B CLDN8 CLGN CNN1 COL15A1
COL4A5 COL4A6 CP CPD CRABP1 CRIP2 CRK CSGALNACT1 CSRP1 CTSS CUX2 CX3CL1 CXCL1 CYBA DAPK1 DCAF10 DCN DDX3Y DEFA4 DEGS1 DERL2 DHRS3 DIXDC1 DNA2 ECHDC3
EFNA1 EFNB3 EGR1 EGR3 EI24 EIF1AY EIF5 EIF5A EPPK1 FAIM FAM13A FAM171A1 FCGR3B FCN1 FERMT2 FZD6 G0S2 GABRP GAL GALC GAS1 GATA3 GNA11 GPR65 GPRC5B
HBP1 HCLS1 HNRNPA0 HSPA1A HTATIP2 IFT57 IFT81 IGF1 IGF2BP3 IL1R1 INSR JADE3 JCHAIN KCNMB1 KDM5D KIAA0753 KIF20A KLHL24 KLK5 KRT15 KRT7 LCN2 LGALS1 LGMN LMOD1
LPAR6 LRP4 LTF LY6E MAGEB2 MAMLD1 MCAM MDFIC MDK MEIS2 MEX3D MFAP2 MICB MKNK2 MMP7 MOAP1 MPPED2 MSMB MT1E MTCH1 MYCL MYH11 NCOA2 NEFH NES
NFATC3 NFIB NINJ1 NLRP2 NPTX2 NR2F1 NSG1 NVL NXN OPHN1 OPRPN OSMR OSR2 OTULINL PAK1 PALMD PDE2A PDGFRA PDZK1 PIP4K2A PLAAT3 PLAAT4 PLAC8 PLBD1 PLCB1
PLIN1 PLIN2 PLPP2 PROM1 PSMB6 PTGER2 PUF60 RAI2 RARRES1 RBP1 RBPMS RNF144A RPS4Y1 RRAD RTN2 RTN3 S100A12 SAMHD1 SC5D SCD5 SCGB1D2 SCGB2A2 SCPEP1 SCRIB SCUBE2
SEL1L SEMA4D SERPING1 SINHCAF SLC15A2 SLFN12 SLIT2 SLPI SOAT1 SOX10 SPON1 SRPX STC1 STEAP1 SVIL TACSTD2 TBC1D9 TCN1 TFAP2C TFPI TGM2 THSD7A TMED5 TMOD3 TMPRSS3
TMSB15A TMT1A TNFAIP2 TNFSF10 TSPAN14 UBE2G1 UBQLN2 UCP2 UGP2 UGT2B28 UVRAG VTCN1 WASHC4 WFDC2 WWTR1 YME1L1 YWHAE ZDHHC13 ZMYM2 ZNF423

Down-regulated or lower (247):
ABCA5 ABCB1 ABHD2 ABLIM1 ACAT2 ACOX2 ACSL5 ADAM28 ADAMDEC1 ADCY1 ADIRF ADK ADO ADORA2B AK1 AKT1 ALDH5A1 AMIGO2 AREG ARHGEF3 ATP5F1E ATP8B1 BCL2L1 BEX1 BGN
CALB1 CAPRIN2 CCL19 CD3D CD84 CDC25B CDC45 CDH11 CDH17 CDKN3 CEACAM5 CEACAM6 CEMIP CHGB CHN2 CHST2 CLCA1 CLEC3B CLTB CNOT4 COL11A1 COL5A2 COL6A1 COTL1 CPE
CSK CST1 CST3 CST7 CTSE CXCL13 CYP26B1 DAB2 DEFA5 DEFA6 DFFB DKK1 DMAC2L DNAJC12 DPEP1 DSC2 DSG2 DSG3 ECM1 EFCAB14 EIF1AX F3 FABP1 FAXDC2 FCMR
FERMT1 FKBP11 FOXD1 FST FXYD3 G3BP1 GALNT10 GATM GFAP GLUL GNG11 GOLGA8A GPNMB GPR183 GPSM2 GPX2 GRIA2 HACD2 HOPX HP HPGD ID1 ID3 IGFBP2 IGFBP5
IL1RN IMPDH2 INSM1 ITGB4 JAG1 KCNE4 KDELR3 KRAS KRT13 KRT20 KRT6A KRT6B LAD1 LAMC2 LAMP3 LCK LEF1 LGALS3 LGALS4 LHFPL6 LIMA1 LONP2 LPAR1 LRP8 LSM5
LYZ MAF MAGI2 MAP7 MBP MEIS1 MEOX2 MID1 MMP12 MMP9 MOCOS MRPS16 MSMO1 MUC5B MYBL1 NAP1L3 NDE1 NDUFA6 NFKBIB NRIP1 NRN1 NT5E NTRK2 ODC1 PALLD
PAN2 PAPSS2 PCDH17 PCDH9 PCP4 PF4 PFDN4 PHACTR2 PHLDA1 PKM PLOD3 PLS3 PPP2R5E PRKCQ PRSS3 PSMG1 PTGS2 PTPRD PURA PVALB RAB25 RAB31 RBM34 REG1A REG1B
RHCG RHOBTB3 RPL26L1 RPS26 RWDD2B S100A10 S100A14 S100A2 SCD SCG2 SCRG1 SDC2 SEL1L3 SEMA5A SERPINA1 SERPINB6 SERPINE2 SERPINI1 SFTPA2 SFTPD SFXN3 SH3YL1 SIK1 SIRT3 SLC24A3
SLC2A1 SLC2A10 SLC35F2 SLC39A6 SLC75A1 SLC7A5 SMAD1 SMC1A SMS SNAI2 SPINK1 SPINK2 SPINK4 SPOCK2 SPON2 SPRR1A SPRR1B SPRR2B SPRR3 SSBP1 ST8SIA1 STAG2 SYNE1 TCF4 TES
TFF3 TFPI2 TGFBI TIMP3 TMEM14B TMEM176A TNFRSF11B TOMM34 TOX TRAF5 TSEN2 TSPAN5 TSPAN7 TTR TXNDC9 UTP14A VDR VEGFA VIL1 WSB2 ZIC1 ZYX

Set: Aminophylline
